Organism: Homo sapiens
Source: Harmonizome dataset LINCS L1000 CMAP Chemical Perturbation Consensus Signatures
Set type: small molecule perturbation
Association: gene-small molecule associations by differential expression of gene following small molecule perturbation
Measurement: gene expression by L1000 assay

Increased expression (171):
P3H3, PHLDA3, PSMB10, VPS52, TRIM32, FLRT2, VTI1B, DOLK, ITGBL1, NDUFA3, ZNF76, SUMO3, TLL2, SRD5A3, RDH14, GMPS, PRDX2, HOXA10, CSTF1, DUSP13B, UROD, TRIP10, CEL, UBE2D4, ZMYM3,
EXOSC7, MYO19, HEMK1, GTF3C2, P2RY6, BCL2L1, NPY5R, UMPS, UTP25, POP4, PRSS22, COMMD4, C3orf18, UBL4A, PUS3, GSTM5, LSM2, STK11, BPIFA1, RAD51D, ZNF576, NTF3, CYREN, SLC11A2, GPN2,
MYL9, CFLAR, NHP2, C11orf68, AGBL5, OXT, PPIH, CCN5, PRRX2, NUDT1, CPT2, MRPL28, SIRT5, ZNF544, FAM124B, DLGAP5, TNFSF4, FASTKD4, ENOSF1, CACNA1S, SLC25A37, ARPC1B, MUC16, CCDC51, DPT,
MRM2, RITA1, MSL1, UNKL, HAAO, RMI1, ME3, PLEKHF1, C10orf95, IFNAR2, URM1, TMEM115, KLF5, PSME1, PPP2R2D, TRMT61A, PEX10, LRRC61, SESN1, NDUFA8, TMEM177, MMP2, AP5S1, GSDMD, MYL5,
SOCS3, COQ9, AKAP5, EXOG, MYL6B, FXN, KMT2D, AFG2B, INTS5, PAK1IP1, TNK1, DIO3, PART1, PPIEL, APEX1, TTC27, OSGEP, SAA3P, LARS2, HDHD3, TARBP2, PHLDB1, ZNF174, C1R, DIMT1,
GPN1, GNG10, ZNF771, FASTKD2, RCC1L, HSPB7, DTYMK, TRIT1, FZD8, HBD, KRT17, LY6G6D, BTN2A3P, MSLN, SUGCT, UTP11, NUP42, KYAT3, ZNF189, VCAN, AOPEP, GTF2IRD1, UBA7, FARS2, HMBS,
ELP5, CHAD, KCNK15, PRKCG, TAX1BP3, SRPX2, ALKBH4, LDAH, GAMT, COMP, NAGLU, GEMIN6, NIF3L1, ST7, JADE2, HAPLN2, NCR1, PALB2, ANK1, PTGIS, C1GALT1C1

Decreased expression (162):
RO60, ST3GAL5, RGP1, MAP3K1, CALCOCO2, RAB3GAP2, SEC63, CNTNAP1, OGA, CEBPG, IDE, MAPRE2, SCAPER, SEL1L, NACA, ATP10D, RNF38, NRXN3, GNE, HSP90B1, PROSER1, HSPA5, CORO7, TAOK3, VAMP7,
AFF1, KLK5, SERPINB7, SPAG9, GIT2, MFAP3L, KDM7A, IGFBP5, AKAP13, PIN1, CREB3L2, PPP6R3, SLC20A2, SLC38A1, KPNA6, MYO1B, CD44, NR1H4, HSP90AA1, MAN2A1, ANKRD12, CDK5R1, RPGR, ZNF432, EZR,
INPP5K, PI4KA, CXADR, CHORDC1, KDM5B, SSR2, LRRC59, PLAC1, CHKA, PTPRZ1, PANK3, SLC7A5, HSPA9, PIKFYVE, HSPH1, TRIB3, IGSF3, JOSD1, PRAMEF10, SMPD3, CARS1, RUBCNL, SYBU, DLG1, EDEM3,
ETNPPL, TAX1BP1, UNC13B, SLITRK2, DNAJB9, EIF2AK3, LRRFIP1, IGFBP1, ATF3, PTPRK, ATRN, ATG2A, RPS6KB1, MARF1, TXNRD1, ATP1B2, TRPA1, AFF4, SLC6A1, ATP2B2, RNF103, MARK3, AP3B1, ERBB3, EFHD1,
ZNF281, HSPA13, ANKHD1, SETX, TSC22D3, ARNT2, GAS7, DGKD, MTSS1, RAB6A, FCMR, GABRB1, EXPH5, CDK2AP2, ZNF654, NCOR1, HABP2, LRRC31, TRIM2, HPGD, HYOU1, CCP110, KTN1, NUPR1, SWAP70,
SLC43A1, ARHGAP25, TUFT1, C5, ABCA1, PPP2R5B, SS18L1, HAL, AGFG1, AKAP9, MIA3, ANXA13, INSIG1, DIRAS2, HMOX1, SERP1, NPC1, PEG10, SCUBE3, GFPT1, PKD1, FEM1C, PIK3CA, PDE8A, FLRT1,
RCAN1, MAN1A2, AOC2, PSME4, APOE, TLE3, GPR37, CCL14, LRP2BP, FAT1, DYNC1H1, EPHB6

Set: BRD-K02529187
